Organism: Homo sapiens
Source: Harmonizome dataset LINCS L1000 CMAP Signatures of Differentially Expressed Genes for Small Molecules
Set type: small molecule perturbation
Association: gene-small molecule associations by differential expression of gene following small molecule perturbation
Measurement: gene expression by L1000 assay

Increased expression (53):
EMC2, NRIP1, GBP1, CRISPLD2, NID2, EGF, SLC16A1, HACD2, MAPT, BEX1, MAN1A1, SEL1L, CCNG2, XBP1, CD24, 1060P11.3, RHOB, RPL38, AK4, SLC39A6, SCD, ACLY, SERPINB9, DMXL1, IKZF1,
RHOBTB3, HTATIP2, AFF1, S100A7, DNAJC6, SLC27A2, ITGAV, HLTF, PON2, TFAP2A, CXCL12, MACIR, PDZK1, SEPTIN11, CLU, LEPR, GZMB, NEAT1, ABAT, ENOPH1, KNG1, NPR3, SELL, NAMPT, UBE2A,
DEPTOR, UBR7, S100A12

Decreased expression (43):
SCGB1A1 SLIT2 TACC2 MUC2 CD1E ID1 DPT DKK1 MUC4 ADORA2B LTB NMU RGCC RNASE1 FOSL1 HLA-DPA1 RNH1 MSLN SPINK4 CPVL LYZ MX1 CASP7 CYP4B1 ADGRE5
KLF4 DUSP4 CNPY3 FCGBP OLFM4 ALOX5 SLC16A3 HDAC9 HBEGF DMBT1 RETREG1 HES1 CD9 IGFBP2 LSM5 WFDC2 COL6A2 DNAJC12

Gene list: BRD-K28428262_S1084_HA1E_6.0_h_10.0_um
